Gene list: Docetaxel_SW 1088
Species: Homo sapiens
Database: Harmonizome dataset Tahoe Therapeutics Tahoe 100M Perturbation Atlas
Description: Docetaxel perturbation in SW 1088 cell line (Tahoe Therapeutics)
Set type: drug perturbation
Association: gene-drug perturbation associations by differential expression of gene following drug perturbation
Measurement: gene expression by RNA-seq

Increased expression (100):
- FTH1 (ferritin heavy chain 1)
- IGFBP3 (insulin like growth factor binding protein 3)
- NRXN3 (neurexin 3)
- NDRG1 (N-myc downstream regulated 1)
- EXT1 (exostosin glycosyltransferase 1)
- KYNU (kynureninase)
- ERO1A (endoplasmic reticulum oxidoreductase 1 alpha)
- GLIS3 (GLIS family zinc finger 3)
- HIP1 (huntingtin interacting protein 1)
- SOD2 (superoxide dismutase 2)
- RABGEF1 (RAB guanine nucleotide exchange factor 1)
- PFKFB4 (6-phosphofructo-2-kinase/fructose-2,6-biphosphatase 4)
- ZNF292 (zinc finger protein 292)
- NAMPT (nicotinamide phosphoribosyltransferase)
- HPCAL1 (hippocalcin like 1)
- AOPEP (aminopeptidase O (putative))
- RYBP (RING1 and YY1 binding protein)
- MEF2A (myocyte enhancer factor 2A)
- IMMP2L (inner mitochondrial membrane peptidase subunit 2)
- BBS9 (Bardet-Biedl syndrome 9)
- PRELID2 (PRELI domain containing 2)
- HILPDA (hypoxia inducible lipid droplet associated)
- FAM20C (FAM20C golgi associated secretory pathway kinase)
- SEMA5A (semaphorin 5A)
- KMT2E (lysine methyltransferase 2E (inactive))
- AHR (aryl hydrocarbon receptor)
- ITGA3 (integrin subunit alpha 3)
- ECE1 (endothelin converting enzyme 1)
- MYH9 (myosin heavy chain 9)
- ERRFI1 (ERBB receptor feedback inhibitor 1)
- MACF1 (microtubule actin crosslinking factor 1)
- RNF145 (ring finger protein 145)
- RICTOR (RPTOR independent companion of MTOR complex 2)
- TSPAN9 (tetraspanin 9)
- HNRNPC (heterogeneous nuclear ribonucleoprotein C)
- LOC112694756 (uncharaterized LOC112694756)
- PRSS23 (serine protease 23)
- DNAH11 (dynein axonemal heavy chain 11)
- CD44 (CD44 molecule (IN blood group))
- ANKRD11 (ankyrin repeat domain 11)
- TIMP3 (TIMP metallopeptidase inhibitor 3)
- PIK3R3 (phosphoinositide-3-kinase regulatory subunit 3)
- PTPN14 (protein tyrosine phosphatase non-receptor type 14)
- ZBTB20 (zinc finger and BTB domain containing 20)
- PGK1 (phosphoglycerate kinase 1)
- CD59 (CD59 molecule (CD59 blood group))
- FNDC3B (fibronectin type III domain containing 3B)
- ITGA2 (integrin subunit alpha 2)
- FAM13A (family with sequence similarity 13 member A)
- CEMIP (cell migration inducing hyaluronidase 1)
- DPYD (dihydropyrimidine dehydrogenase)
- INSIG2 (insulin induced gene 2)
- STC1 (stanniocalcin 1)
- RBPJ (recombination signal binding protein for immunoglobulin kappa J region)
- RAB31 (RAB31, member RAS oncogene family)
- CLEC1B (C-type lectin domain family 1 member B)
- SQSTM1 (sequestosome 1)
- BMERB1 (bMERB domain containing 1)
- INTS6 (integrator complex subunit 6)
- ABTB2 (ankyrin repeat and BTB domain containing 2)
- SSH2 (slingshot protein phosphatase 2)
- UGCG (UDP-glucose ceramide glucosyltransferase)
- VEGFC (vascular endothelial growth factor C)
- JPH2 (junctophilin 2)
- CAV1 (caveolin 1)
- GAPDH (glyceraldehyde-3-phosphate dehydrogenase)
- SETBP1 (SET binding protein 1)
- SERPINE2 (serpin family E member 2)
- FUS (FUS DNA/RNA binding protein)
- EPAS1 (endothelial PAS domain protein 1)
- ZMIZ1 (zinc finger MIZ-type containing 1)
- HIF1A (hypoxia inducible factor 1 subunit alpha)
- TUBB (tubulin beta class I)
- CLIC4 (CLIC family member 4)
- BZW2 (basic leucine zipper and W2 domains 2)
- SLC6A6 (solute carrier family 6 member 6)
- WLS (Wnt ligand secretion mediator)
- ELL2 (elongation factor for RNA polymerase II 2)
- MAP3K5 (mitogen-activated protein kinase kinase kinase 5)
- SLC39A14 (solute carrier family 39 member 14)
- ANKRD37 (ankyrin repeat domain 37)
- LPP (LIM domain containing preferred translocation partner in lipoma)
- CYLD (CYLD lysine 63 deubiquitinase)
- HMGA2 (high mobility group AT-hook 2)
- ACER3 (alkaline ceramidase 3)
- TAPBP (TAP binding protein)
- NFAT5 (nuclear factor of activated T cells 5)
- SP100 (SP100 nuclear body protein)
- CDH11 (cadherin 11)
- MICAL3 (microtubule associated monooxygenase, calponin and LIM domain containing 3)
- HNRNPA2B1 (heterogeneous nuclear ribonucleoprotein A2/B1)
- SPRED2 (sprouty related EVH1 domain containing 2)
- ARHGAP24 (Rho GTPase activating protein 24)
- TRA2A (transformer 2 alpha homolog)
- LAMB3 (laminin subunit beta 3)
- CSNK1A1 (casein kinase 1 alpha 1)
- LUC7L3 (LUC7 like 3 pre-mRNA splicing factor)
- CDKAL1 (CDKAL1 threonylcarbamoyladenosine tRNA methylthiotransferase)
- LOX (lysyl oxidase)
- TOP2A (DNA topoisomerase II alpha)

Decreased expression (100):
- TMSB10 (thymosin beta 10)
- MT2A (metallothionein 2A)
- ZC3HAV1 (zinc finger CCCH-type containing, antiviral 1)
- TRIO (trio Rho guanine nucleotide exchange factor)
- VIM (vimentin)
- IL6 (interleukin 6)
- AKAP12 (A-kinase anchoring protein 12)
- CDH13 (cadherin 13)
- UBC (ubiquitin C)
- HLA-B (major histocompatibility complex, class I, B)
- COL1A2 (collagen type I alpha 2 chain)
- EGFR (epidermal growth factor receptor)
- PLOD2 (procollagen-lysine,2-oxoglutarate 5-dioxygenase 2)
- IARS1 (isoleucyl-tRNA synthetase 1)
- ACTG1 (actin gamma 1)
- SPARC (secreted protein acidic and cysteine rich)
- HSP90AB1 (heat shock protein 90 alpha family class B member 1)
- PDIA3 (protein disulfide isomerase family A member 3)
- ERC2 (ELKS/RAB6-interacting/CAST family member 2)
- SDC4 (syndecan 4)
- PPFIBP1 (PPFIB scaffold protein 1)
- RAI14 (retinoic acid induced 14)
- PTMA (prothymosin alpha)
- AKT3 (AKT serine/threonine kinase 3)
- GRB10 (growth factor receptor bound protein 10)
- ANKRD17 (ankyrin repeat domain 17)
- PRRC2C (proline rich coiled-coil 2C)
- COL5A2 (collagen type V alpha 2 chain)
- TPT1 (tumor protein, translationally-controlled 1)
- RPS3 (ribosomal protein S3)
- SEC24D (SEC24 homolog D, COPII component)
- P4HA2 (prolyl 4-hydroxylase subunit alpha 2)
- COL6A1 (collagen type VI alpha 1 chain)
- RPL23 (ribosomal protein L23)
- COL1A1 (collagen type I alpha 1 chain)
- FLNB (filamin B)
- RTN4 (reticulon 4)
- USP34 (ubiquitin specific peptidase 34)
- COL4A2 (collagen type IV alpha 2 chain)
- LCOR (ligand dependent nuclear receptor corepressor)
- RPS6 (ribosomal protein S6)
- P4HB (prolyl 4-hydroxylase subunit beta)
- TPM2 (tropomyosin 2)
- EEF2 (eukaryotic translation elongation factor 2)
- AKAP9 (A-kinase anchoring protein 9)
- CDK6 (cyclin dependent kinase 6)
- TPM4 (tropomyosin 4)
- CALD1 (caldesmon 1)
- TFPI (tissue factor pathway inhibitor)
- AHNAK (AHNAK nucleoprotein)
- CARD16 (caspase recruitment domain family member 16)
- HSP90B1 (heat shock protein 90 beta family member 1)
- B4GALT5 (beta-1,4-galactosyltransferase 5)
- DEK (DEK proto-oncogene)
- DSCAM (DS cell adhesion molecule)
- POTEF (POTE ankyrin domain family member F)
- GCC2 (GRIP and coiled-coil domain containing 2)
- ITGA5 (integrin subunit alpha 5)
- SIPA1L3 (signal induced proliferation associated 1 like 3)
- UACA (uveal autoantigen with coiled-coil domains and ankyrin repeats)
- DDX5 (DEAD-box helicase 5)
- LIMS1 (LIM zinc finger domain containing 1)
- PDE4D (phosphodiesterase 4D)
- ANXA5 (annexin A5)
- YWHAG (tyrosine 3-monooxygenase/tryptophan 5-monooxygenase activation protein gamma)
- SMCHD1 (structural maintenance of chromosomes flexible hinge domain containing 1)
- JAK1 (Janus kinase 1)
- DST (dystonin)
- CFDP1 (chromatin remodeling protein CFDP1)
- AFF3 (ALF transcription elongation factor 3)
- ATRX (ATRX chromatin remodeler)
- MCL1 (MCL1 apoptosis regulator, BCL2 family member)
- PTPN12 (protein tyrosine phosphatase non-receptor type 12)
- ZCCHC7 (zinc finger CCHC-type containing 7)
- TENT5A (terminal nucleotidyltransferase 5A)
- TRPC4AP (transient receptor potential cation channel subfamily C member 4 associated protein)
- PAFAH1B1 (platelet activating factor acetylhydrolase 1b regulatory subunit 1)
- PAPSS2 (3'-phosphoadenosine 5'-phosphosulfate synthase 2)
- GLS2 (glutaminase 2)
- SEMA3A (semaphorin 3A)
- NUCB2 (nucleobindin 2)
- SPAG9 (sperm associated antigen 9)
- COL6A3 (collagen type VI alpha 3 chain)
- APLP2 (amyloid beta precursor like protein 2)
- MYO10 (myosin X)
- CTBP2 (C-terminal binding protein 2)
- SRRM2 (serine/arginine repetitive matrix 2)
- SEC31A (SEC31 homolog A, COPII component)
- HS2ST1 (heparan sulfate 2-O-sulfotransferase 1)
- ARID4B (AT-rich interaction domain 4B)
- RBM25 (RNA binding motif protein 25)
- CCNI (cyclin I)
- PHLDA1 (pleckstrin homology like domain family A member 1)
- TXNIP (thioredoxin interacting protein)
- ARPC2 (actin related protein 2/3 complex subunit 2)
- STK17A (serine/threonine kinase 17a)
- BDP1 (BDP1 general transcription factor IIIB subunit)
- NALF1 (NALCN channel auxiliary factor 1)
- IFIT3 (interferon induced protein with tetratricopeptide repeats 3)
- PRKRIP1 (PRKR interacting protein 1)
